# Palmatine (chloride)_AsPC-1

Organism: Homo sapiens
Source: Harmonizome dataset Tahoe Therapeutics Tahoe 100M Perturbation Atlas
Set type: drug perturbation
Association: gene-drug perturbation associations by differential expression of gene following drug perturbation
Measurement: gene expression by RNA-seq

Palmatine (chloride) perturbation in AsPC-1 cell line (Tahoe Therapeutics)

Increased expression (100):
- PSD3 (pleckstrin and Sec7 domain containing 3)
- EGFR (epidermal growth factor receptor)
- HNRNPA2B1 (heterogeneous nuclear ribonucleoprotein A2/B1)
- FNDC3B (fibronectin type III domain containing 3B)
- SMAD3 (SMAD family member 3)
- EFNA5 (ephrin A5)
- MYOF (myoferlin)
- DOCK5 (dedicator of cytokinesis 5)
- LAMA4 (laminin subunit alpha 4)
- PDLIM5 (PDZ and LIM domain 5)
- ARHGAP42 (Rho GTPase activating protein 42)
- MBNL1 (muscleblind like splicing regulator 1)
- VCL (vinculin)
- ITGA6 (integrin subunit alpha 6)
- HMGA2 (high mobility group AT-hook 2)
- APLP2 (amyloid beta precursor like protein 2)
- BCL2L1 (BCL2 like 1)
- FLNB (filamin B)
- MPRIP (myosin phosphatase Rho interacting protein)
- AKAP13 (A-kinase anchoring protein 13)
- RASAL2 (RAS protein activator like 2)
- TGM2 (transglutaminase 2)
- ITPRID2 (ITPR interacting domain containing 2)
- EHBP1 (EH domain binding protein 1)
- VCAN (versican)
- CHST11 (carbohydrate sulfotransferase 11)
- GREB1L (GREB1 like retinoic acid receptor coactivator)
- DCBLD2 (discoidin, CUB and LCCL domain containing 2)
- HIVEP2 (HIVEP zinc finger 2)
- ERBIN (erbb2 interacting protein)
- GLS2 (glutaminase 2)
- INTS6 (integrator complex subunit 6)
- NFAT5 (nuclear factor of activated T cells 5)
- PIP4K2A (phosphatidylinositol-5-phosphate 4-kinase type 2 alpha)
- PTPN12 (protein tyrosine phosphatase non-receptor type 12)
- MAP4K4 (mitogen-activated protein kinase kinase kinase kinase 4)
- ZBTB20 (zinc finger and BTB domain containing 20)
- SAMD4A (sterile alpha motif domain containing 4A)
- HERC4 (HECT and RLD domain containing E3 ubiquitin protein ligase 4)
- MED13L (mediator complex subunit 13L)
- NAB1 (NGFI-A binding protein 1)
- RCOR1 (REST corepressor 1)
- SPTBN1 (spectrin beta, non-erythrocytic 1)
- MYO1E (myosin IE)
- SEMA3C (semaphorin 3C)
- TRIO (trio Rho guanine nucleotide exchange factor)
- TMEM164 (transmembrane protein 164)
- ASAP2 (ArfGAP with SH3 domain, ankyrin repeat and PH domain 2)
- PRELID2 (PRELI domain containing 2)
- ATP2B1 (ATPase plasma membrane Ca2+ transporting 1)
- SEPTIN9 (septin 9)
- ZEB1 (zinc finger E-box binding homeobox 1)
- FAT1 (FAT atypical cadherin 1)
- DSPP (dentin sialophosphoprotein)
- FBXO11 (F-box protein 11)
- BCAR3 (BCAR3 adaptor protein, NSP family member)
- CAB39 (calcium binding protein 39)
- SLC38A2 (solute carrier family 38 member 2)
- MAML2 (mastermind like transcriptional coactivator 2)
- WWC1 (WW and C2 domain containing 1)
- CD44 (CD44 molecule (IN blood group))
- PTK2 (protein tyrosine kinase 2)
- AGPAT4 (1-acylglycerol-3-phosphate O-acyltransferase 4)
- LPP (LIM domain containing preferred translocation partner in lipoma)
- CAPRIN2 (caprin family member 2)
- PLEC (plectin)
- RABGAP1L (RAB GTPase activating protein 1 like)
- OGDH (oxoglutarate dehydrogenase)
- TJP1 (tight junction protein 1)
- LHFPL2 (LHFPL tetraspan subfamily member 2)
- CORO1C (coronin 1C)
- ANXA11 (annexin A11)
- RALGPS2 (Ral GEF with PH domain and SH3 binding motif 2)
- PITPNC1 (phosphatidylinositol transfer protein cytoplasmic 1)
- AGAP1 (ArfGAP with GTPase domain, ankyrin repeat and PH domain 1)
- CAMSAP2 (calmodulin regulated spectrin associated protein family member 2)
- ARHGAP26 (Rho GTPase activating protein 26)
- ASAP1 (ArfGAP with SH3 domain, ankyrin repeat and PH domain 1)
- VPS13B (vacuolar protein sorting 13 homolog B)
- SERTAD2 (SERTA domain containing 2)
- PDE4D (phosphodiesterase 4D)
- RAPH1 (Ras association (RalGDS/AF-6) and pleckstrin homology domains 1)
- ACTN4 (actinin alpha 4)
- GSK3B (glycogen synthase kinase 3 beta)
- DST (dystonin)
- MCL1 (MCL1 apoptosis regulator, BCL2 family member)
- FOXO1 (forkhead box O1)
- ETS1 (ETS proto-oncogene 1, transcription factor)
- AHNAK (AHNAK nucleoprotein)
- UACA (uveal autoantigen with coiled-coil domains and ankyrin repeats)
- SRGAP1 (SLIT-ROBO Rho GTPase activating protein 1)
- CDH17 (cadherin 17)
- PPP3CA (protein phosphatase 3 catalytic subunit alpha)
- BTBD10 (BTB domain containing 10)
- AHRR (aryl hydrocarbon receptor repressor)
- TMTC2 (transmembrane O-mannosyltransferase targeting cadherins 2)
- ABTB2 (ankyrin repeat and BTB domain containing 2)
- AREG (amphiregulin)
- LRBA (LPS responsive beige-like anchor protein)
- CCNY (cyclin Y)

Decreased expression (100):
- LAMB3 (laminin subunit beta 3)
- TMSB10 (thymosin beta 10)
- DHRS9 (dehydrogenase/reductase 9)
- TPT1 (tumor protein, translationally-controlled 1)
- ARPC1A (actin related protein 2/3 complex subunit 1A)
- CD55 (CD55 molecule (Cromer blood group))
- FTH1 (ferritin heavy chain 1)
- IGFBP3 (insulin like growth factor binding protein 3)
- AKAP12 (A-kinase anchoring protein 12)
- F3 (coagulation factor III, tissue factor)
- TXNRD1 (thioredoxin reductase 1)
- SMURF1 (SMAD specific E3 ubiquitin protein ligase 1)
- CALM2 (calmodulin 2)
- ARPC1B (actin related protein 2/3 complex subunit 1B)
- FTL (ferritin light chain)
- VIM (vimentin)
- NDRG1 (N-myc downstream regulated 1)
- HSP90B1 (heat shock protein 90 beta family member 1)
- TAX1BP1 (Tax1 binding protein 1)
- RPL35A (ribosomal protein L35a)
- MXD1 (MAX dimerization protein 1)
- ARPC2 (actin related protein 2/3 complex subunit 2)
- B2M (beta-2-microglobulin)
- KLK10 (kallikrein related peptidase 10)
- LMTK2 (lemur tail kinase 2)
- GOLGA4 (golgin A4)
- TPM4 (tropomyosin 4)
- PGK1 (phosphoglycerate kinase 1)
- PTMA (prothymosin alpha)
- GAPDH (glyceraldehyde-3-phosphate dehydrogenase)
- SMC3 (structural maintenance of chromosomes 3)
- GCC2 (GRIP and coiled-coil domain containing 2)
- RRBP1 (ribosome binding protein 1)
- BAIAP2L1 (BAR/IMD domain containing adaptor protein 2 like 1)
- TM4SF1 (transmembrane 4 L six family member 1)
- HSPA5 (heat shock protein family A (Hsp70) member 5)
- GNAS (GNAS complex locus)
- ERC2 (ELKS/RAB6-interacting/CAST family member 2)
- RPL34 (ribosomal protein L34)
- LMO7 (LIM domain 7)
- EIF1 (eukaryotic translation initiation factor 1)
- SKAP2 (src kinase associated phosphoprotein 2)
- EGR1 (early growth response 1)
- TXNIP (thioredoxin interacting protein)
- RIOK3 (RIO kinase 3)
- RPL31 (ribosomal protein L31)
- RPS6 (ribosomal protein S6)
- MORF4L2 (mortality factor 4 like 2)
- RPLP1 (ribosomal protein lateral stalk subunit P1)
- UPP1 (uridine phosphorylase 1)
- TMBIM1 (transmembrane BAX inhibitor motif containing 1)
- P4HA1 (prolyl 4-hydroxylase subunit alpha 1)
- CHCHD2 (coiled-coil-helix-coiled-coil-helix domain containing 2)
- AKAP9 (A-kinase anchoring protein 9)
- S100A6 (S100 calcium binding protein A6)
- RPL23 (ribosomal protein L23)
- SACK1A (scaffolding CK1 anchoring protein A)
- RPS8 (ribosomal protein S8)
- UBE2B (ubiquitin conjugating enzyme E2 B)
- RPL37A (ribosomal protein L37a)
- BLZF1 (basic leucine zipper nuclear factor 1)
- S100A10 (S100 calcium binding protein A10)
- KDM3A (lysine demethylase 3A)
- RPLP2 (ribosomal protein lateral stalk subunit P2)
- WSB1 (WD repeat and SOCS box containing 1)
- CAP1 (cyclase associated actin cytoskeleton regulatory protein 1)
- PLAUR (plasminogen activator, urokinase receptor)
- ARFGEF2 (ARF guanine nucleotide exchange factor 2)
- THBD (thrombomodulin)
- ZMYND8 (zinc finger MYND-type containing 8)
- SF3B2 (splicing factor 3b subunit 2)
- RAB1A (RAB1A, member RAS oncogene family)
- CALU (calumenin)
- HMGA1 (high mobility group AT-hook 1)
- ITGB1 (integrin subunit beta 1)
- CLMP (CXADR like cell adhesion molecule)
- ERRFI1 (ERBB receptor feedback inhibitor 1)
- RPS24 (ribosomal protein S24)
- RPL37 (ribosomal protein L37)
- MYL12A (myosin light chain 12A)
- PRRC2C (proline rich coiled-coil 2C)
- RPL26 (ribosomal protein L26)
- RPS20 (ribosomal protein S20)
- MTDH (metadherin)
- LOC112694756 (uncharaterized LOC112694756)
- FAM107B (family with sequence similarity 107 member B)
- RPL8 (ribosomal protein L8)
- RPS13 (ribosomal protein S13)
- DNTTIP1 (deoxynucleotidyltransferase terminal interacting protein 1)
- IER3 (immediate early response 3)
- IQGAP1 (IQ motif containing GTPase activating protein 1)
- RAB7A (RAB7A, member RAS oncogene family)
- RAB2A (RAB2A, member RAS oncogene family)
- NPC1 (NPC intracellular cholesterol transporter 1)
- RPL12 (ribosomal protein L12)
- ERO1A (endoplasmic reticulum oxidoreductase 1 alpha)
- RPS27 (ribosomal protein S27)
- RPL11 (ribosomal protein L11)
- SDC4 (syndecan 4)
- UBC (ubiquitin C)
